Organism: Homo sapiens
Source: Harmonizome dataset NIBR DRUG-seq U2OS MoA Box Gene Expression Profiles
Set type: drug perturbation
Association: gene-drug perturbation associations by differential expression of gene following drug perturbation
Measurement: gene expression by RNA-seq

Increased expression (1):
- CXCL14 (C-X-C motif chemokine ligand 14)

Set: CB-82-PL01_0.1uM
Dose=0.1uM, N-(4-((6-(Cyclobutylamino)-9H-purin-2-yl)amino)phenyl)-N-methylacetamide, Syk Kinase Inhibitors targeting SYK (Novartis, 9863278)
Link: https://pubchem.ncbi.nlm.nih.gov/compound/9863278
